PTRH1
Homo sapiens, Harmonizome dataset LINCS L1000 CMAP CRISPR Knockout Consensus Signatures

peptidyl-tRNA hydrolase 1 homolog (S. cerevisiae).  (NCBI Entrez Gene Database, 138428)

Link: https://ncbi.nlm.nih.gov/gene/138428
Set type: gene perturbation
Association: gene-gene associations by differential expression of gene A following perturbation of gene B
Measurement: gene expression by L1000 assay

Increased expression (250):
GAPDH, LCN2, CXCL8, S100A8, SGK1, S100A9, PTK2, PROM1, MAL, RNASET2, CXCL1, HBB, SERPINA1, SERPINA3, DEFB1, GNAS, MAFB, THBS1, WFDC2, FAM171A1, S100A10, HTRA1, PLAT, SNHG32, ESR1,
HOXC6, TACSTD2, TPPP3, ASRGL1, MSLN, TNFRSF10B, MBD1, S100A11, SMC1A, PLLP, ANXA3, BASP1, VCAN, NOTCH2NLA, TNFSF10, ATF3, ALDH1A1, NIBAN1, KRT23, TNFAIP3, SAT1, TCN1, TGFBR3, UCP2, IL6ST,
SLC44A4, TSPAN1, HSPB8, TFPI2, CST3, CX3CR1, FCN1, LYZ, NHS, TGFA, PRRG1, KLK11, SYNGR3, ZNF721, CCL20, CEMIP, FRMD4B, LEFTY1, GALNT6, PTHLH, KAZN, ELOVL2, MUC16, C3, TFF1,
SPARC, KLK10, LPAR6, TFPI, PITPNC1, ELF1, SLC16A4, CDH2, LXN, CXCL6, PPBP, CLDN10, CYBA, LMO2, ACKR3, CSTA, FOSB, RGS10, RPS14P3, LSM5, PHLDA1, PIK3IP1, LZTS3, AQP1, SHTN1,
NPY1R, RPL36, KLF4, ARPC3, EVI2A, ARPC2, KCNJ15, QPCT, ADD3, LAMB1, S100A12, SPRR3, DHRS9, ELF3, CCNG1, NR2F2, COX4I1, OLR1, KCNJ16, VNN1, COL15A1, LDB3, TYROBP, RPS27L, HSPA2,
CYP1A1, CLEC11A, TCF7, AOX1, PIGP, ARMCX3, GPX2, SFXN3, VAMP8, ITIH5, AKAP7, MANSC1, MPDZ, SLCO3A1, MOBP, PABPC3, PERP, CHN2, PLK1, GREB1, ABCB1, TXNIP, ATP5F1E, TOB1, SLC44A1,
SLC31A2, ANXA1, DHRS2, SF3B5, TRIM29, CLU, SPTAN1, AP1G1, PEG3, SERPINF1, SQOR, MZT2A, SLC6A14, BCAS1, VAV3, ATP8B1, GNG11, LACTB2, ATP5MG, DLK1, RPL26, CPVL, IL1RN, ZNF160, TARBP1,
ADGRG6, POLR2D, S100A4, ERLIN2, DARS1, SAMD4A, NPAS2, WASHC3, EMX2, RPS25, MYH10, ACYP2, PRR11, SERPINA5, SLC29A3, RPL35, SNRPG, MEF2C, CD4, MNDA, PFDN4, RARRES1, YPEL5, F2R, NAT1,
AHR, TIMM8B, EPCAM, SLC2A10, RPL35A, EOGT, LARP6, TBC1D8, MAP1LC3B, SORBS1, FBN2, TXN, PPM1H, BAZ2B, DNAJB4, IGF1, MT2A, SVIL, SLC15A2, FYB1, KRCC1, WIPI1, PIGT, MORC4, TNFAIP6,
PRNP, DIAPH1, TXNDC9, NBPF10, CEBPB, METTL5, NAP1L1, CDKN1A, RNF167, FPR1, HEXB, TMBIM4, TLR4, PRKCQ, GSS, CELSR2, AGTPBP1, HOXC4, PDZK1, ASPA, TRAPPC2, GUSBP3, ANPEP, ASAP2, DIP2A

Decreased expression (249):
SSBP2, SPRED2, JCHAIN, HPGD, GJA1, CHI3L1, METRN, CNN3, GLOD4, NFATC3, CD40, HOPX, AKR1B10, AMDHD2, SERPINE2, MZB1, ZDHHC6, USP7, SLC16A1, SFTPB, FGG, E2F2, POSTN, EPHX2, ATP6V1D,
FABP7, PUF60, CXCL13, CXCL9, RXRA, UXT, CYB5A, DHRS11, CTSE, GAL, SNCA, FCER2, DEPP1, KANK2, SRD5A1, TMEM45A, OPN3, DNAJA3, SNX7, ENO2, TPD52, LUM, C1S, PACSIN2, DPYD,
POU2AF1, SULT1C2, RFTN1, SMCO4, TENT4A, CDK5RAP3, PON3, SPINK1, GARS1, EIF1AY, TPSAB1, PMP22, SFTPC, NEAT1, PFKL, ALCAM, MELK, MALL, KDM5D, SFTPA2, HAPLN1, NES, YARS1, ST3GAL5, ARNT2,
ALDH2, NR2F1, DGS2, ASNS, SIRT3, TMEM259, WDR7, PBXIP1, TNFRSF17, PEG10, RIMS3, GLS, IL13RA2, SLC25A1, FGFR1, ACOX2, LMO3, PGC, H1-0, ID1, CA2, LHFPL2, CFH, MAGEA3, DUSP5,
STK26, BEX1, DHCR7, CD79A, XK, TRIB2, PLPP3, FGB, CDC20, MXI1, SRSF1, ID3, RBM34, VPREB3, C1QA, SLC6A8, ORC1, GALNT7, ZEB1, BSG, FAM3C, GSPT1, SOCS2, FASN, SPRY1,
TOP2A, TRIM37, PMEL, GOLM1, COLEC12, ARL4A, GOLIM4, SLC4A4, GALNT10, ALOX5AP, KLF13, PAK1, HLA-DPA1, CDH3, PDGFRA, FOLR1, PNMA2, SCGB1D2, MRPS12, MAOB, CD59, DSC1, ALG8, PI4KA, DHRS1,
EPHB6, GBE1, BEX3, CHCHD3, CHST2, RANBP1, UBE2M, CD320, LYST, SLC26A3, ORM1, FGA, BOP1, CSRP3, HSD17B2, PRSS3, MGP, GSTA4, KIFAP3, ATP7A, MEST, PFKM, EIF2AK2, DDR2, GNA11,
FARSA, PTP4A3, CCN3, NUSAP1, PAPSS2, SMYD3, ENPP2, DUSP2, LY6D, C1QB, MSMO1, RAB8A, MARCHF8, LUC7L3, ACSL5, CALML5, PAX5, LY6E, CPEB1, AEBP1, ABLIM3, SLC7A7, PTN, BCAT2, MAPK1,
THOC6, ADSL, UBE2S, IGLL1, TBL3, EPS15, MCM3, MAN2C1, C1R, PGGHG, DLGAP5, PAFAH1B1, ZNF589, KRT16, PAPSS1, TCF4, CXCR4, CDK14, SFTPD, LPIN2, NDUFS6, FZD5, RAPSN, LTF, EXTL2,
KRT1, MRTFB, SGSM2, CHKA, PLEKHM1, ACADM, BCHE, MCM2, IGHMBP2, TMEM158, SMCHD1, CTSZ, ACTN1, LRIG1, FOXN3, ACKR2, CA9, CP, TARP, IL11RA, TYMP, SPINK5, PDK3, CUL1
